# oligodendroglioma DOID-3181 human GSE15824 sample 859

Organism: Homo sapiens
Source: Enrichr library Disease Perturbations from GEO
Set type: genes differentially expressed in disease samples or models against controls
Resource: http://www.ncbi.nlm.nih.gov/geo/

Up-regulated or higher (290):
RND3, CBX3, MDH2, VCAN, CCND2, KHDRBS3, TMEM263, NRCAM, ARL4A, RPS8, CD24, RPL29, MYL6, MTRES1, RPL12, ALDOA, NACA, PTPRZ1, RPL41, RPL36A, ATP5F1A, TTC3, DBI, HNRNPK, BTF3,
FRMD6, HMGB2, RPL3, RPL15, H3-3B, MARCKS, PSMD14, CDCA7L, IGFBP7, RPL9, HLA-A, GNAS, HSPA8, EEF1B2, IRF2BPL, ABAT, ATCAY, RPL8, SLC25A6, EEF1G, FABP7, PSMA6, CKS2, PCNA, EEF1A1P9,
MRPS24, PTN, COL4A2, TSPAN13, SNHG1, RPN2, ZBTB20, NME1, LDHB, NOP58, CNRIP1, RACK1, SCRG1, MLLT11, RBBP7, RPL30, PHLDA1, YBX1, GALNT11, HACE1, LDHA, RPS20, MRPL3, FJX1, RPL13A,
RPL27, NCAN, RPS15, GBE1, TUBB2B, EIF3G, GAPDH, FOXG1, BMP2, RPLP0P6, YTHDF1, RPS7, C3, HNRNPA1P10, RPL36, KPNA2, PPP1CC, LHFPL3, CRISPLD1, DYNLT1, CTHRC1, NDUFA12, IARS1, RRM2, NONO,
FABP5, RPLP0, PABPC3, CLIC1, SLC25A3, RPL19, PAM, EIF3D, DEK, ARF4, ARPC2, RPL14, RPS15A, LGALS1, PRDX4, WDR82, UBC, MTPN, CHI3L1, MAP2, NR2E1, CDK2AP1, ANXA2, HNRNPA0, TUBB,
RPL5, SNRPG, RPL24, NAMPT, ANXA5, PDGFRA, ARMCX1, NFIB, OVOS2P, H4C3, LRP4, SOX8, SNX3, ODC1, GRIA2, LRRN1, ATP5F1B, ARL6IP1, DCX, NME1-NME2, SPARC, LAPTM4A, FXYD6, CD63, SLC35F1,
RTRAF, HLA-C, PITPNB, BTG1, DUSP6, C6orf62, TMEM158, TIMP1, PDSS2, RAN, PPIB, ID3, DPY19L3, HNRNPA2B1, TBCA, SLC25A5, MAML2, TMSB15A, NIPSNAP2, RPS4Y1, VIM, MFSD1, COL1A2, RAB13, RPL32,
LGALS3, ACTB, KCND2, PPIA, MIR9-2HG, RPL10A, SCP2, CCT6A, RPS4X, PSMG2, EEF1A1, EIF3E, A2M, H2AZ1, RPL17, RPS18, RPS11, MAGED1, RPL6, CRMP1, PODXL, NPM1, PSMA1, C11orf96, TCF4,
RPS21, MMADHC, GINS1, PIK3R1, COL4A1, TMSB10, LPL, GGCT, RPS3, PHB2, IGFBP3, RCN1, TMEM100, SOX11, C3orf70, RPL35, ZNF423, SHC3, GPX1, GARS1, MIR9-1HG, ACTG1, MYH10, PROS1, CYFIP1,
CEBPZ, KLRC1, CSRP2, RPS19, DROSHA, RPS2, NBPF10, HMGN2, CCT2, RPL4, EIF3H, SET, BCHE, SRI, SDCBP, APEX1, HMGN1, RPS3A, RPL39, SCN3A, LRRN3, EEF2, PCDHGA8, DLD, RPS5,
RAB31, LOC100506128, HES6, CCT3, HIF1A, ADGRL4, MEST, KARS1, TOMM5, NES, H19, CAPZA2, BEX1, ARHGEF6, FN1, PTX3, BZW2, PABPC1, VCAM1, RPSA, HEY1, LAPTM4B, ADM, COPG2IT1, RPL7A,
RPS26, SERPINA3, WSCD1, ZEB1, EIF4A1, EIF3L, PRRX1, LOC286178, SUMO2, ID4, NBPF9, SOX4, COL3A1, PTTG1, IFITM3

Down-regulated or lower (310):
ABCA8, ABHD17B, ADD3, ADIPOR2, AIF1L, AK5, ALCAM, ALDH2, AMER2, ANK3, ANKS1B, ANLN, ANP32B, APLP1, APOD, APP, ARHGAP21, ARL6IP5, ARLN, ARPP19, ARRDC2, ASPA, ATL1, ATP1A2, ATP1B1,
ATP5ME, ATP5MK, ATP8A1, BEX3, BEX4, BEX5, BIN1, BMI1, BTBD3, C18orf32, C1orf122, C1orf198, C21orf91, CA2, CALM2, CAMK2N1, CAPN3, CARNS1, CCP110, CDK17, CDKN1B, CERS2, CFL2, CHN1, CLDN11,
CLDND1, CNDP1, CNP, CNTN2, COL4A5, COX4I1, CRYAB, CSRP1, CTNNA3, DAAM2, DBNDD2, DCAF6, DDHD2, DHCR24, DNAJA1, DNAJB2, DNAJC6, DPYSL2, DYNC1I1, DYNC1I2, DYNC1LI2, DYNLL1, EDIL3, EFHD1, ELOVL7,
EMC2, ENDOD1, ENOPH1, ENPP2, ENPP4, EPB41L3, EPS15, ERMN, ERMP1, ETNPPL, EVI2A, FAM107A, FAM107B, FAM13C, FAM171A1, FAM177A1, FEZ1, FGF1, FIS1, FMNL2, FNBP1, FNTA, FOLH1, FTH1, FTH1P5,
GABARAPL2, GABARAPL3, GET1, GFAP, GLDN, GLTP, GLUL, GNAI1, GOLGA7, GOLGA8H, GPM6B, GPR37, GPRASP1, GPRC5B, GRM3, HBA1, HBB, HEPACAM, HHATL, HIPK2, HSP90AA1, HSPA1A, HSPA1B, HSPA2, IDI1,
IFT80, IGIP, INPP1, ITM2B, KCNH8, KCNJ2, KIAA0930, KIF13B, KIF5B, KIF5C, KLHL2, KLK6, LAMP1, LAMP2, LANCL1, LARP6, LIMCH1, LINC00844, LOC100505971, LOC100506725, LPAR1, LRRC8D, MAL, MAN2A1, MAP1B,
MAP4, MAP4K4, MAP7, MARCKSL1, MBP, MEGF10, MOBP, MOG, MORF4L1, MRFAP1, MT-ATP6, MT-CO1, MT-CO2, MT-ND2, MT-ND3, MT-ND4, MT1E, MT3, MTURN, MTUS1, MXI1, NAP1L3, NAPB, NCOA7, NDRG1,
NDUFB8, NEAT1, NEFL, NEK7, NICOL1, NIPAL3, NKAIN2, NPC1, NRBP2, NT5DC1, NUAK1, OAT, OMG, OPALIN, OSBPL1A, PAIP2B, PAQR6, PAQR8, PCDH9, PEA15, PEBP1, PEG3, PEX5L, PHACTR3, PIK3C2B,
PIP4K2A, PKP4, PLCL1, PLEKHB1, PLEKHH1, PLLP, PLP1, PLPP1, PMP22, PPM1B, PPP1R14A, PREX1, PRKACB, PRNP, PRR18, PRRG1, PTGDS, PTMA, PTP4A2, PTPRD, PTPRO, PXK, QDPR, RAB40B, RAP1GDS1,
RAPGEF4, RAPGEF5, RCAN2, RELN, RGL1, RHOU, RNASE1, RNF13, RPL21, RTN1, RTN3, RTN4, S100B, SCARB2, SCD, SCHIP1, SCOC, SEC14L5, SEC31B, SECISBP2L, SELENOP, SELENOW, SEMA4D, SEPTIN4, SEPTIN7,
SERINC1, SERPINI1, SH3GL3, SHTN1, SLAIN1, SLC12A2, SLC24A2, SLC31A2, SLC44A1, SMIM10L2B, SNAP25, SNCA, SNHG6, SNURF, SOD1, SORL1, SORT1, SOX10, SOX2-OT, SPOCK1, SPOCK3, SRP14, ST18, STK39, STMN4,
STXBP1, STXBP3, SYNM, SYT1, TBCB, TCEAL3, TCEAL4, TCEAL7, TERF2IP, TF, TJP1, TMCC3, TMEFF1, TMEFF2, TMEM144, TMSB4X, TP53INP2, TPPP, TPPP3, TRAK2, TRIM2, TRIM59, TTLL7, TTYH2, TUBA1A,
UGT8, USP54, VAMP3, VSNL1, WDR47, WSB2, YWHAG, YWHAQ, ZCCHC24, ZNF536

Study: GSE15824
